# Ghr truncated at residue m291 mouse GSE988 sample 1003

Organism: Mus musculus
Source: Enrichr library Gene Perturbations from GEO
Set type: genes differentially expressed after knockdown, knockout, mutation or overexpression of the named gene
Resource: http://www.ncbi.nlm.nih.gov/geo/

Up-regulated or higher (454):
Slc25a15, Gm6570, Timm23, Rpl34, Cox7a2, Fah, Rplp1, Agxt, Rpl41, Psmc6, Atp5c1-ps, Arf1, Rps17, Smdt1, Etfdh, Aldh1a7, Hsph1, Gsta3, Serpinc1, Cltc, Tbca, Cyp2d26, Reg3b, Rps2, Snx3,
6820431F20Rik, Akr1c13, Tff2, H2-K1, Apoc1, Serpina3m, Scarb1, Cyp17a1, Cyp3a25, Tpmt, Prdx6, Mtch2, Nherf1, Actg1, Stard10, Defa30, Pla2g1b, Ahcy, Cpt1a, Apom, Mia2, H2-K2, Rab9, Ndufb3, Plk3,
Herpud1, Psmd4, Cpt2, Clps, Slc27a2, Cnn3, H2-D1, Rps16-ps2, Aqp9, Ndufb11, Arg1, Gapdh, Hpn, Cd1d2, H3c14, GM19558, Papss2, Apoe, Hbb-b2, Rnase4, Igkj1, Ndufv1, Nudt19, Mrpl52, Otc,
Cox6a1, Ugdh, F2, Chchd3, Ptma, Cyb5r3, Ndufb9, Ctrl, Sycn, Sumo3, Echs1, Mt1, Sephs2, Cyp4a32, Fdx1, Hadhb, Fmc1, Acox1, Mrpl18, Prdx1, Ctse, Uqcr10, Oat, Chordc1, Serpinf2,
Eef1a1, Uqcr11, Gstt1, Dpm1, Ces1c, Rpl3, Atp5pf, Tdo2, Gnmt, Dap, Pnliprp1, Sem1, Sun2, Nipsnap1, Qdpr, Decr1, Hmgcl, Eif1, H2-Q1, Slc2a2, Ldlr, Tomm7, LOC100504882, Hsd11b1, Aco2,
Hibadh, Cox5b, Rpl36, Ndufa11, Hk1, Apoc2, Serpina3n, Atp5mj, Abcd3, Try10, Cd74, Psma6, Snrpd2, Rdx, Grcc10, Pgk1, Rpl23a, Dlst, Hsp90aa1, Hgd, Psmb6, Lpl, Slc25a20, Aass, Alas1,
Rab18, Hspa8, Sec14l2, Hsd17b11, Rab5if, 2310061I04Rik, Cyp2c38, Fads1, Alad, Calm1, Hadh, Fth1, Cyc1, Tmem14c, Hbb-b1, Igfbp1, Tspo, Tmem205, Cox17, Slc38a4, Adk, Rnase1, Mpc2, Tmem97, Serpina6,
Gstz1, Ctsl, Tmsb4x, Mmut, Rad51b, Prss2, Slc25a39, Aifm1, Vnn1, Ndufc1, Psma7, Ubc, Uqcrq, Eci1, Itgb1, Acsl5, Hspe1, Rcl1, Pttg1ip, Ctsh, Lect2, Ptp4a1, MARC2, Fxyd1, Cyp2a12,
Rpl10, Plac8, Ndufs5, Rpl5, Ndufab1, Hint1, Ndufb7, Creg1, Rps5, Dmbt1, Prxl2a, Etfa, Rtn4, Sdhd, Vamp8, Cox7b, H2af-ps2, Furin, Ctrb1, Hspa9, Cel, Reep6, Slc7a2, Aldh1a1, Park7,
Gabarapl1, Baat, Prdx6b, Acaa2, Gldc, Ddt, Ppa1, Psmb1, Cyp2a5, Eno1b, Hspa1b, Suclg1, Atp5f1c, Sdhb, Acadl, Chchd10, Suclg2, Higd2a, Romo1, Ndufb10, Tpi1, Cmbl, Apoc4, Uqcrb, Mrpl51,
Dbi, Psmb7, Mt2, Sult2a2, Apoa2, Ndufb8, Acaa1a, Rarres2, Hmgn1, Sult1d1, Rpl13, Cyp2b10, Rps7, Psmb3, Cyp2c50, Ei24, Ang, Ca5a, Rps18-ps6, Adh5, Bsg, Hspb8, Pon1, Cox7c, Bhmt,
Atp5f1a, Agt, Dnaja1, Ubb, Ech1, Azin1, Dmgdh, Sdhc, Bhmt2, Prss3b, Dscaml1, Ndufb6, Idh2, Cyp4a10, Txn2, Ndufv2, Rps6, Pgrmc1, Gm11847, Rpl19, Cyb5a, Phyh, Acot13, Cideb, Dio1,
Cat, Sar1b, Pdha1, Fbp1, H19, Ndufs2, Ndufb2, Pipox, Adh1, Amy2a4, Rpl28, Ndufa2, Hsd17b4, Fggy, Phb2, Grhpr, Lcat, Hao2, Ppia, Slc23a2, Defa20, Hmgcs1, Ndufa5, Gstk1, Cyp2b13,
Igfbp2, Pcbd1, Cela2a, Ndufa6, Ndufa9, Tango2, Gstt2, Gsta4, Esd, Uqcrh, Idh1, Rps23, Rps28, Hamp, Rps26, Lmo7, Grb7, Atox1, Ldha, Rsrp1, Acadm, Prdx5, Nr1i3, Aldob, Rida,
Gm10221, Coa3, Gpx4, Pcyt2, Saraf, Mdh2, Aldh3a2, Ndufs6, Aldh2, Sod1, Pck1, Sardh, Cd302, Cps1, Morf4l1, Ehhadh, Wbp1l, Micos10, Dhrs4, Rps3, Jtb, Lrp1, Etfb, Pah, Try5,
Rbp4, Gcdh, Cdo1, Rgs16, Pla2g12a, Tmem176a, Polr2l, Prdx3, Atp5po, Rack1, Pxmp2, Cela1, Cyp2c67, Hp, Ndufb5, Reg1, Mpp1, Oaz1-ps, Fkbp4, Dhrs7, Slc27a5, Gm11353, Bckdhb, Rps3a1, Ndufs3,
Cyp2b9, Tmem176b, Retsat, Defa2, Cebpa, Rps15a, Retreg1, Cyp1a2, Gm15772, Vkorc1, Ces1g, Ubl5, Amy2a5, Glrx3, Itih4, Ces1d, Rpl37, BC031181, Idi1, Klk1b9, Ahsg, Sult1a1, Scd2, Calm2, Cyp4a14,
Ndufa7, Apoh, Zg16, Reg2, Fh1, Txn1, Fkbp2, Elob, Eci2, Ephx2, H2bc4, Tuba1c, Ugt1a10, Rnf141, Pgam1, Pnp, Rpl7, Cmtm8, Acaa1b, Hsd17b10, Ndufa8, Rpl21, Naxe, Hrg, Hmgcs2,
Uqcrc1, Rpl7a, H2-Q7, Pigr

Down-regulated or lower (146):
Aadac, Abcg2, Acly, Adipor2, Akr1c6, Alas2, Alb, Amacr, Apcs, Apoa1, Apoa5, Apob, Arfgap2, Arl5a, Atp6v0e2, C3, C4a, C4bp, C9, Ca3, Ces2g, Ces3a, Cfh, Cfhr4, Cfi,
Chd4, Comt, Cp, Csad, Cyp2c70, Cyp2d10, Cyp2d12, Cyp2e1, Cyp2f2, Cyp3a11, Cyp4a12b, Cyp4v3, Cyp7b1, Dnaaf10, Dsg2, Dstn, Dusp1, Egfr, Erdr1x, Errfi1, F12, F9, Fabp1, Fabp2, Fabp5,
Fga, Fgb, Fgg, G6pc1, Gc, Gclc, GM19491, Gm2a, Gorasp2, Got2, Gpam, Gpr12, Gstm6, Gstp1, Hdlbp, Hopx, Hpx, Hsd17b12, Hsd17b2, Hsd3b2, Hsd3b5, Hsd3b6, Hsp90b1, Hspa5, Id2,
Igf1, Igfals, Iigp1, Impa1, Inhca, Inmt, Itih1, Itm2b, Keg1, Kng1, Kyat3, Laptm4a, Lifr, LOC100048884, Lrg1, Ltbr, Ly6e, Manf, Masp1, Mbl2, Mgst1, Mir686, Mug1, Mug2, Mug3-ps,
Mup3, Mup4, Mup5, Mup7, Myl12b, Nrep, Ociad1, Orm1, Orm2, Pdcd4, Phlda1, Pja1, Prdx4, Ptgds, Pzp2, Rdh11, Rpl22l1, Rpl37a, Rplp0, Rpn2, Rps11, Rrbp1, Serp1, Serpina1a, Serpina1b,
Serpina1c, Serpina1e, Serpina3c, Serping1, Shmt2, Slc22a28, Slc22a30, Mup1, Slc35d1, Slc6a13, Snx17, Socs2, Tfpi2, Thrsp, Tmed7, Tpp1, Trim27, Ugt2b5, Vtn, Wfdc21, Zfp94

Study: GSE988
